Set: Pi P3 Daf-18 Daf-16 GSE154417 1
Species: Mus musculus
Database: Enrichr library RNAseq Automatic GEO Signatures Mouse
Study: GSE154417
Set type: genes differentially expressed between conditions of a GEO RNA-seq study

Up-regulated or higher (250):
Srebf2, Tecpr2, Mtrnr2l7, Slc35e4, Cyb5r2, Vac14, Prkx, Prkd2, Zfp449, Siah1a, Mcf2l, Ifi211, Klhl29, Rhob, Klf13, Nherf2, Nuak1, Snph, Relt, Rnd1, Sec14l1, Irf2bp2, Ccdc134, Ereg, Rin3,
Enc1, Rad51c, Bmal1, Tinagl1, Cyp4f39, Tmem33, Prr13, Map3k4, Ddit4, Fbxo34, Gdpd5, Npas2, Errfi1, Zfp946, Clock, Pnrc1, Plxna2, Hsf1, Tes, Slc7a8, Clint1, Zmynd10, Htra1, Dusp8, Rtl8a,
P4ha1, Ttc4, Lins1, St8sia5, Ednrb, Phaf1, Zfhx3, Slc10a6, Cyp1b1, Relb, Lrrc8c, Hif3a, Cep170, Lrrc8a, Irx5, Klf15, Otub2, Slc35e2, Arrdc3, Pmepa1, Slc44a1, Rreb1, Gadd45g, Blnk, Zdhhc6,
Pacc1, Hspa4l, Slc38a12, Hexim1, Kcna5, Auts2, Zfp691, Gramd1b, Zfp410, Rhou, Xylt1, Tmem184b, Tgfb3, Slc16a10, Igdcc4, Tmem236, Prkcd, Dennd3, Camk2d, Cacybp, Slc25a25, Atp9a, Alkal2, Thbd, Max,
Gramd4, Cdkn1a, Lpar2, Dhrs3, Asb2, Plekhf1, Fam53b, Noct, Pnpla3, Sdc4, Foxo1, Exd1, Cited4, Hsph1, Pwwp2b, Wbp1l, Cttnbp2nl, Trim63, Timp4, Nrip1, AI607873, Klf4, Fam20c, Ube2j1, Hsp90aa1,
Ywhah, Zfp593os, Serinc2, Clic4, C2cd4c, Psd, Slc38a2, Calm1, Mthfr, Fam107a, Grb14, CT868723.1, Dusp1, Fam110b, Sh3pxd2b, Rasgrp2, Cebpb, Depp1, Ubc, Tsc22d3, Bnip1, Dnajb1, Trpv4, Mfhas1, Tubb6,
Tcim, Tmem171, Nlrp10, Spsb1, Mb21d2, Ficd, Fam222a, Aldh16a1, Avil, Tnfrsf23, Ell2, Gm13301, Sik1, Ccdc117, Jade2, Tob2, Noa1, Arhgap27, Map3k6, Gpr146, Wdr97, Sphk2, Osr1, Fos, Cnksr3,
Btg2, Zhx2, Alg3, Hey1, Marchf4, Ercc1, Npy1r, Fgfr3, Gm10297, Nav2, Ahsa2, Med26, Nadk, Bcl2l1, Leo1, Slc16a9, Trim65, Slc25a36, Zfp592, Dagla, Bcl6, Klf2, Tagln3, Adgrg1, Tmem266,
Cyren, Fastkd5, S1pr1, Stbd1, Trim26, Klf10, Epha7, Pafah2, Slc20a1, Rnf19b, Ube2h, Fam78b, Popdc3, Smad3, Bex1, Jup, Ppp1r3c, Zfp36, Kdm4a, Nfkb2, Nacc2, Rxrg, Nfil3, Zdhhc14, Slc27a3,
Cd82, Apold1, Jmjd6, Gm7162, Dynll1, Ifi205, Ptpn4, Ergic1, Xpr1, Umps, Zmat3, P4ha2, Trp53inp1, Sema7a, Arrdc2, Cerk, Tnfrsf22, Adamts4, Miga2, Slc36a1, Lin7a, Sec24a, Pde4b, Myog, Cry1

Down-regulated or lower (250):
1700109H08Rik, 2410002F23Rik, A930033H14Rik, Abcb1a, Ablim1, Adamts1, Adcy6, Afdn, Ago1, Ajuba, Ak5, Amigo3, Amot, Ankrd12, Ankrd2, Ankrd37, Ano1, Aopep, Apc2, Apol10b, Arhgap18, Arhgap19, Arhgap28, Arhgap32, Armcx4,
Atcay, Atp1b4, AW549877, Axin2, B3galt2, Bmpr1a, C130074G19Rik, Casp7, Ccbe1, Ccdc80, Ccdc85b, Ccdc9b, Ccnt2, Cd247, Cd274, Cdan1, Cdc14a, Cdc14b, Cdc42ep3, Cers2, Cers4, Cflar, Chd2, Chd6, Chpf2,
Cimap1b, Cited2, Cldn12, Clec14a, Col26a1, Csnk1e, Cspg4, Csrp3, Ctsc, Cxadr, Cygb, Cyp2e1, Cyp4v3, Dbp, Dgke, Dido1, Dipk2a, Dock6, Dot1l, Dusp10, Duxbl1, Edil3, Eeig1, Eml3, Ephx1,
Ets2, Evi2a, Exd2, Fam117a, Fam76b, Fem1c, Fhl1, Fn3krp, Fnip1, Frem2, Fundc2b, Fzd4, Fzd5, Gadd45b, Gba2, Gbp4, Gbp5, Gbp9, Gja4, Gm12258, Gm27029, Gm5141, Gstt2, Hapstr1, Has3,
Heyl, Hhex, Hid1, Hif1a, Hrk, Hycc2, Idh1, Ier3, Ighd, Iigp1, Il17d, Inpp1, Itih6, Jag1, Kalrn, Kat6b, Kbtbd13, Kcnj2, Kcnj8, Kdm6a, Klhdc8b, Klhl34, Kmt2e, Ldb1, Lgals12,
Lin9, Lmcd1, Lratd2, Lrig2, Lrig3, Lrrc3, Macir, Maged2, Maml3, Mamstr, Map3k12, Mecom, Mid1ip1, Mier1, Mmp11, Mpv17l, Mtmr10, Mturn, Mycn, Myh10, Mylip, Mylk4, Mzf1, Nfatc4, Notch3,
Nr1d2, Nxph4, Osbpl7, Patz1, Pax7, Pde10a, Pdgfa, Pdgfrb, Pdp1, Pear1, Per2, Per3, Pfkfb1, Phldb2, Phlpp2, Pik3cd, Pik3r1, Pitx2, Plcd1, Plekha6, Plekhf2, Plxnb1, Plxnb2, Prkg1, Procr,
Prokr1, Ptch1, Ptgis, Pthlh, Ptpn3, Rab34, Radil, Ralgds, Rasgrf2, Rasl12, Rassf9, Rcl1, Rcor3, Rnf115, Rnf145, Rufy2, S1pr3, Samd5, Scarb1, Selp, Sema6d, Septin4, Setbp1, Shfl, Shpk,
Siah1b, Sim1, Sin3a, Slc1a3, Slc25a23, Slc6a6, Slco4a1, Smarcad1, Sox12, Sp1, Spata13, Spint1, Sptbn5, Srsf5, Styxl2, Svopl, Syne2, Synpo2l, Tab1, Tap2, Tcf3, Tgfbr2, Tjp1, Tnfaip3, Tnfrsf11b,
Tnfsf10, Togaram1, Trib1, Trib2, Trpc3, Trpm7, Tshb, Tspan15, Tspan4, Uba7, Vegfc, Yeats2, Yes1, Zc3h6, Zdhhc20, Zfp1007, Zfp26, Zfp273, Zfp503, Zfp715, Zfp763, Zfp945, Zfp955b, Zfta, Zic1
